Organism: Homo sapiens
Source: Enrichr library Aging Perturbations from GEO
Set type: genes differentially expressed between older and younger samples
Resource: http://www.ncbi.nlm.nih.gov/geo/

Up-regulated or higher (307):
KHDC4, TMBIM6, UQCRQ, ABCA4, NDUFA1, WASH2P, RD3, NIF3L1, ANKS1A, DDX39B, TMA7, CMBL, GUCA1B, PRMT1, QNG1, HTRA1, ACTN4, UNC119, KLHDC2, ATP6V1B2, YBX1, EIF3L, RPL41, USP11, PFKM,
RPGRIP1, GNB3, SDR39U1, RPL6, ATF4, ELSPBP1, ZMYND19, H3P6, SHROOM2, NELL2, ID2B, OSBPL9, EMC4, VOPP1, RPS5, H4C3, EPRS1, PNRC1, EIF3CL, TMEM230, GPR160, PSMC6, CACNA2D4, SEMA4B, PFDN5,
TBCB, UBE2S, GPX3, LGALS3, PIWIL1, RBP3, SPARC, MAK, GNB1, PLA2G4C, MIR124-2HG, PRIMA1, USP1, ATP6V0B, GABARAPL2, RPN2, HMGN2, ANXA6, MYL6, LPCAT1, FAM161A, DDX1, C12orf57, RPL24, LOC100509635,
CRYM, TTC32, PODXL, RPS12, GLB1L2, MDH1, ZDHHC5, TOMM6, EPB41L2, QARS, MAP1B, BSCL2, PCP2, PSMC2, REEP6, KCNV2, CIRBP, TBCA, MT1HL1, LOC346887, NOMO2, NDUFA13, LINC01002, POP5, RPL32,
NACA4P, C2CD2, POLR2G, HPRT1, SLC38A2, SRP14, PDE6G, TDRD7, HMGN3, RPS3, RS1, CNGA1, PDE6A, GUCA1A, PTP4A3, UBAP1L, SV2B, JTB, RTBDN, TULP1, GOLGA8H, ABCA7, NME1, NR2E3, LOC100505584,
TUBA1B, SPCS1, CHD7, SPINK4, NDUFS3, PRL, ATP6AP1, BLCAP, DNM1, TMEM14B, RPS21, LNP1, SRSF3, TFPI2, RNF150, RHO, RPL37A, IMPG1, PRPH2, PRDX1, RPS17, CEP164, AMIGO2, A2M, RPL13AP6,
SLC25A5, PDC, CACNB2, NDUFC1, WLS, CLSTN1, RSRP1, OXA1L, ZC3H13, CCDC92, IGSF11, MYH10, MT-ND2, CKB, NXN, PTMA, UBL5, SERF1A, SNRPG, SLC25A3, GDI1, DDB1, ROGDI, ATP5MG, CDHR1,
MAGED1, TMEM138, MIR124-1HG, CFL1, LAMP1, LGALSL, ENO2, SLTM, CCDC152, AIPL1, UNC13B, BZW2, FIS1, GNAT1, CDH2, APEX1, TMX2, SRSF5, DEFB119, ATP5F1B, UQCRC1, AGAP10P, ROM1, KCNB1, PCBP4,
LENG8, RPS4X, PEBP1, MYL5, HNRNPUL2-BSCL2, NBEA, RPLP2, GABARAPL3, LOC280665, LOC145837, SLC39A6, YWHAB, PET100, CD47, SAG, ZNF385A, WAPL, ARL3, PSMA6, ZIC1, LAPTM4B, RPL29, PTMAP5, MT-CO2, SELENOS,
PKDCC, ATP1A3, RPL23, NAP1L3, IFITM3, PSAP, MCUR1, GPM6B, MTFR1, LZTS3, CLUL1, NAXD, MT1E, PRR11, PDHB, DENND2B, PPT1, SCRN1, ATP1B2, WASH3P, ASNSD1, RAB9A, RPS6, SLC17A7, TRIM44,
DCAF6, VPS37C, ZNF721, UQCRFS1, ABCC5, RDH12, RPS13, RPL27A, PARK7, HNRNPA1L2, CAMK1D, XIST, PROM1, LOC202025, NDUFS5, DAPL1, SLC20A1, MOK, RPL23A, R3HCC1, TUBA1C, TF, ATP5F1A, KHDRBS1, UBXN4,
SELENOK, OVOS2P, RAX2, NAE1, NRL, TSPAN7, SLC25A6, ODC1, DHX15, TRMT112, MACIR, CTBP2, RPS18, VAX2, RPL18AP3, SELENOW, TADA2B, ZCRB1, MRPL54, RPL12, NPVF, SPTBN5, ATP5F1C, RPL3, RPS23,
SMIM24, TPT1, RCVRN, GTF2H3, FOS, TRMT5, RPL13

Down-regulated or lower (293):
CYB5R2 MRFAP1 SRP9 RPL8 EMC2 FAM169A TCEAL4 COX7A2 NCKAP1 UBC NDUFB4 ANXA2 SLC4A7 SELENOF NPTN HLA-B RPL31 DDX5 PPEF2 CRYAA SLC12A5 PRPH MAP1LC3B HSPA1B GHITM
GLUL BEX1 MAFF UBA2 GOLGA6L5P PSD3 CCDC172 SYT1 DDIT4 MT-ND3 NDUFAB1 RTN4 NEFH WDR82 NDUFA5 MIF B2M CEBPD C11ORF48 EIF4A2 FABP5 RWDD3 SAT1 AP3S1 RHOT1
NEK7 RPS4Y1 EFR3A VEGFA TSPYL4 PDE6H USP32P2 COX7B PTPN13 IMPG2 LIN7C CP ADM SNAP25 CNN3 RPSA GADD45B HBA1 BNIP3 EID1 NSA2 PPA1 DEK MKNK2 RPL11
LDHA ATP5PF TPD52 HSPB1 CCNG2 DSTN HILPDA PDCD10 INA NEDD8 INSIG1 SNHG6 SERPINI1 LAPTM4A ERH OAZ1 CEBPB PIP4P2 HSPA8 TOP2B CYSTM1 CAPS2 TOX3 DPM1 UBL3
RASGRP1 TMEM97 MICU2 SOD1 GPI RPS27A FAM162A PGAM1 PRNP ENPP5 GRM6 GON7 PGK1 AKR1C3 DYNLL1 KTN1 AQP4 DYNLT3 FTH1P5 PVALB FSTL5 EDIL3 ENOPH1 RPL21 HINT1
TOB1 GUCA1C SIK1 SPP1 BHLHE41 MPP4 HSP90AB1 IFIT3 ATP1B1 EEF1A1P9 HSPA1A PHB2 RHPN2 SDCBP MORF4 EIF1B PABPC3 ARLN ZNG1F RPL39 SELENOP WIF1 ACADM CIAO2A GOT1
MXI1 HSPD1 SKP1 CDKN1B PTPRO MIR1244-3 RPS26 DDX3Y SNURF RPL30 SEC62 GNA13 XPOT PPP2CB YWHAE SNX10 LYPLA1 ALDOA SEC24B TSC22D1 SPARCL1 PLS1 GNAS CYCS CA2
ITGAV HSPH1 TUBB4B PHF10 RPL27 MT2A MT-CO3 TIMP1 PIK3R1 RAB6A TRH DNAJB1 RPS8 MOAP1 COX6C SULF1 HSP90AA1 HYOU1 SF3B1 RPL36AL FAU VDAC2 HSPB8 MT1X HCN1
OAT LOC728825 RAD21 RCAN2 MALAT1 PHYHIPL ELOVL4 SERINC1 AGL CDIPT SLC2A1 RPL26 SEC61G HMGN1 CCNI EEF2 UBA52 RNF11 TFRC GEM VAT1L SERPINA3 BAG3 RPL14 CD63
PTGDS PRKAR1A PPP1CB SLAIN1 CREG1 NFIL3 GAPDH HSPA5 BZW1 RRM2B DNAJA1 AKAP12 DNAJB9 NRIP1 PCP4 SLC2A3 NRN1 RPS14P3 BASP1 YWHAQ TAF7 COX6A1 FRZB UBE2E3 ANKRD37
BBS10 RPS25 RPS29 GPR37 GET1 RPS7 NEUROD1 KDR TUBB3 SECISBP2L CPE BNIP3L TMSB10 HSPA6 ITM2B PRCD ESRRG TMEM263 CLK1 ENO1 LINC00844 NEAT1 VSNL1 SLC6A1 ARRDC3
PCNA TSPAN13 COXFA4 HNRNPU CS PAX6 PTPRZ1 PKM HBB KMT2E FAM174A SEC31B PRXL2A PPP1CC FTL HNRNPH1 BHLHE40 RPL36A

Gene list: Human retinalperiphery 32 years vs 74 years GSE32614 aging:151
Study: GSE32614
